Organism: Homo sapiens
Source: Enrichr library LINCS L1000 Chem Pert
Set type: genes differentially expressed after treatment with a drug or compound
Resource: https://clue.io/

Up-regulated or higher (48):
TEDAR CDC14B ABCA5 AOX1 CENPM CYP4A11 CSK MBNL2 IPO7 PTK2B ADH5 SLC4A5 ACAA1 CRBN ITGA8 ATXN7L1 CCKAR SMNDC1 DIMT1 PYGL AGL CREB1 FNDC3A CFAP298 ZNF862
ZNF83 DKFZP434A062 TERF2IP GABBR2 CEP97 CPD AP3S2 CEP76 GPATCH1 PAX4 PACSIN2 COPZ1 NR4A3 B9D2 APMAP ALMS1 ZNF821 PROS1 ENPP1 TMEM230 HLA-DRA SH3BP5 ATP6V1E1

Down-regulated or lower (33):
- NPEPL1 (aminopeptidase like 1)
- PKLR (pyruvate kinase L/R)
- CDK10 (cyclin dependent kinase 10)
- RPA1 (replication protein A1)
- ECEL1 (endothelin converting enzyme like 1)
- PLXNA1 (plexin A1)
- RB1 (RB transcriptional corepressor 1)
- MTA1 (metastasis associated 1)
- SLC29A1 (solute carrier family 29 member 1 (Augustine blood group))
- DUSP4 (dual specificity phosphatase 4)
- ATP8B2 (ATPase phospholipid transporting 8B2)
- ANK2 (ankyrin 2)
- DGCR6L (DiGeorge syndrome critical region gene 6 like)
- RPL18 (ribosomal protein L18)
- CD7 (CD7 molecule)
- RAB11FIP2 (RAB11 family interacting protein 2)
- KNOP1 (lysine rich nucleolar protein 1)
- MAP2K2 (mitogen-activated protein kinase kinase 2)
- NOTCH1 (notch receptor 1)
- TUBB6 (tubulin beta 6 class V)
- ANXA11 (annexin A11)
- ANKRD10 (ankyrin repeat domain 10)
- RGS5 (regulator of G protein signaling 5)
- MTMR7 (myotubularin related protein 7)
- H4C4 (H4 clustered histone 4)
- AOAH (acyloxyacyl hydrolase)
- EDA2R (ectodysplasin A2 receptor)
- SLC3A2 (solute carrier family 3 member 2)
- REEP4 (receptor accessory protein 4)
- RREB1 (ras responsive element binding protein 1)
- SERPINB13 (serpin family B member 13)
- CORO1A (coronin 1A)
- NCR3 (natural cytotoxicity triggering receptor 3)

Gene set: CPC018 MCF7 6H-quercetin-10.0
